Increased/decreased resistance to virus in Huh-7.5, Virus: SARS-CoV-2  (Severe acute respiratory syndrome coronavirus 2)|33ºC 0.25 MOI
Homo sapiens, BioGRID ORCS

KO of genes with a positive z-score show enriched sgRNA levels in the presence of SARS, suggesting loss of the gene confers resistance against viral-induced cell death|KO of genes with a negative z-score show depleted sgRNA levels in the presence of SARS, suggesting loss of the gene sensitizes cells to viral-induced cell death

Cells: Huh-7.5 (Huh-7 Cell)
Setup: Virus Exposure, 14 Days, Virus: SARS-CoV-2  (Severe acute respiratory syndrome coronavirus 2)|33ºC 0.25 MOI
Phenotype: response to virus
Library: SARS-CoV-2 interactome targeted library (CRISPRn, knockout, Cas9)
Format: Pool, positive and negative selection
Genes scored: 395
Analysis: MAGeCK-MLE
Study: Hoffmann HH (2020), PMID 33357464

Hits (38):
- HS2ST1 (heparan sulfate 2-O-sulfotransferase 1): Z-score 8.58
- SCAP (SREBF chaperone): Z-score 6.26
- EIF4E2 (eukaryotic translation initiation factor 4E family member 2): Z-score 6.1
- NPC2 (NPC intracellular cholesterol transporter 2): Z-score 5.91
- VPS39 (VPS39 subunit of HOPS complex): Z-score 5.36
- GIGYF2 (GRB10 interacting GYF protein 2): Z-score 4.35
- CSNK2B (casein kinase 2 beta): Z-score 4.26
- GPAA1 (glycosylphosphatidylinositol anchor attachment 1): Z-score 3.64
- EMC1 (ER membrane protein complex subunit 1): Z-score 3
- INTS4 (integrator complex subunit 4): Z-score 2.8
- VPS11 (VPS11 core subunit of CORVET and HOPS complexes): Z-score 2.68
- MOGS (mannosyl-oligosaccharide glucosidase): Z-score 2.54
- RAB10 (RAB10, member RAS oncogene family): Z-score 2.53
- SRP54 (signal recognition particle 54): Z-score 2.44
- COMT (catechol-O-methyltransferase): Z-score 2.42
- PIGO (phosphatidylinositol glycan anchor biosynthesis class O): Z-score 2.35
- MEPCE (methylphosphate capping enzyme): Z-score 2.05
- DDX21 (DExD-box helicase 21): Z-score 0.8
- RAE1 (ribonucleic acid export 1): Z-score 0.753
- HS6ST2 (heparan sulfate 6-O-sulfotransferase 2): Z-score -1.13
- STOML2 (stomatin like 2): Z-score -1.77
- RAB7A (RAB7A, member RAS oncogene family): Z-score -2.05
- BRD2 (bromodomain containing 2): Z-score -2.12
- TARS2 (threonyl-tRNA synthetase 2, mitochondrial): Z-score -2.2
- PITRM1 (pitrilysin metallopeptidase 1): Z-score -2.35
- PRIM2 (DNA primase subunit 2): Z-score -2.58
- DCAF7 (DDB1 and CUL4 associated factor 7): Z-score -2.74
- NARS2 (asparaginyl-tRNA synthetase 2, mitochondrial): Z-score -2.81
- ACAD9 (acyl-CoA dehydrogenase family member 9): Z-score -3.16
- MRPS2 (mitochondrial ribosomal protein S2): Z-score -3.6
- MRPS27 (mitochondrial ribosomal protein S27): Z-score -3.85
- NDUFAF1 (NADH:ubiquinone oxidoreductase complex assembly factor 1): Z-score -3.87
- TOMM70 (translocase of outer mitochondrial membrane 70): Z-score -3.87
- NDUFB9 (NADH:ubiquinone oxidoreductase subunit B9): Z-score -3.88
- MIB1 (MIB E3 ubiquitin protein ligase 1): Z-score -3.9
- MRPS25 (mitochondrial ribosomal protein S25): Z-score -4.02
- SLC30A9 (solute carrier family 30 member 9): Z-score -4.64
- BCS1L (BCS1 ubiquinol-cytochrome c reductase complex chaperone): Z-score -5.99
